# LJP008 A549 24H-KU-60019-10

Organism: Homo sapiens
Source: Enrichr library LINCS L1000 Chem Pert
Set type: genes differentially expressed after treatment with a drug or compound
Resource: https://clue.io/

Up-regulated or higher (18):
NPC1, PTGS2, INSIG1, VAT1, ZHX2, SULF1, ACKR3, PLXNA1, HTRA1, CELF2, NT5E, ALDOC, GREM1, CPE, CHST15, SQLE, FDFT1, MSMO1

Down-regulated or lower (9):
- MAGEA6 (MAGE family member A6)
- GRWD1 (glutamate rich WD repeat containing 1)
- FKBP11 (FKBP prolyl isomerase 11)
- MAGEA3 (MAGE family member A3)
- ATF5 (activating transcription factor 5)
- NUP98 (nucleoporin 98 and 96 precursor)
- CSE1L (chromosome segregation 1 like)
- MYCBP (MYC binding protein)
- SRGN (serglycin)
